Organism: Homo sapiens
Source: CM4AI KOLF21J CRISPRi Gene Perturbation Atlas, Harmonizome

Up-regulated genes (318):
POU5F2, FAM228B, AGBL1, CIMAP1D, ZNF114, STAB1, CFD, TPMT, GJC2, MCHR2, KRT23, ZEB2, OOSP3, APOBEC3F, OPLAH, KCNF1, LGALS14, TMIGD2, CPLANE2, SERPINE1, OR2H2, NAPSA, TXNDC8, GDPGP1, RPL37,
CDH20, CAMK2B, PRRT1, SLC5A8, CSTL1, MEGF10, GATA4, CPLX4, RPL15, ZNF20, IRAG2, ZNF597, BTBD16, ASB12, DKK2, PRELID3A, OVGP1, BRICD5, TEP1, CYLD, WWOX, TMEM187, IZUMO4, FAAH, ENOX2,
NBPF10, ELOVL2, RHOJ, KLF1, SIX3, EDAR, RAN, DPPA5, ALDH3B1, RIPK4, UTP14A, RAD51, WNT3A, CELA2A, FHIT, ANXA1, SLC6A20, CRH, TMEM132E, DPY19L3, SLC9B1, TP53TG5, CD86, GNA11, KLLN,
TAFA3, CCL27, DYNC2I1, PTGR3, TMEM100, UHRF1, RTRAF, MAX, SAMD11, HORMAD2, STYXL2, HLA-DPA1, ASPA, ANKRD62, GJD3, SOX21, MYO1H, DNTTIP1, KCTD5, POTEJ, C9orf43, LYPD5, ARSF, ALDH1A2, ILDR1,
TCEA1, CFAP141, IL17REL, VCX3B, CARD6, CNIH2, BSND, MASTL, TIMM22, TMPRSS5, POU3F2, TMEM175, DYNLL1, CH25H, TMEM86A, MYPN, GXYLT1, CCR6, CD3E, RNF175, C9orf57, GPR153, KIF20A, CEMP1, C1orf159,
PRODH, CATSPERD, ELAVL3, SLC39A12, KPNA7, UPP2, FAM78A, LRRC75A, TAL2, DHRS4L2, EFCAB9, OVOL3, EFCAB5, CALHM3, UFM1, ZBTB24, SLC15A5, RPL34, RORC, G0S2, OAZ3, UNC93A, TSGA10, NSMCE3, PABPC1L2A,
C1QL3, MRPL23, COPS3, OXLD1, SGMS2, PCDHGB2, ASB18, AAMDC, CFI, GPX4, MDGA2, METTL21C, CYP4Z1, BTG1, ZNF365, LGALS12, LRRN4CL, ANGPT4, KCNQ4, TAPBPL, HOGA1, EIF4G2, CTDP1, NACA2, VSIG10L2,
JAGN1, MGAT4D, C1QTNF8, PCDHGA2, AIRIM, PKD2L1, C1QTNF12, GTSF1, BTBD17, AGT, APBB1IP, ZNF488, CERS3, VPREB3, ADAMTS4, HLA-DMB, PIK3C2B, ZNF750, GAPDH, STRC, TFPI, MMP19, KLF4, KLF14, CIMIP7,
AQP4, SDR16C5, PCDHGA9, LIX1, SLC35B3, MAGEB2, ZBED6, NR1I3, IRX3, FGR, ZSWIM9, SPMIP8, ABCB1, TGFBI, SNTN, SMIM10, MAGEB17, TEX35, PRRT4, CLEC1A, TUBA3D, ELFN2, PPEF1, FTH1, ELOVL1,
ETV7, IGFBP1, SHBG, CPB2, TDRD6, RPL35, NSG2, TIGD6, TGDS, RNF7, CPSF4L, FZD9, DNAH2, STAMBPL1, LOC124906010, SLITRK1, RECQL, VWF, RPL3, EPB41L5, CTCFL, CLIC5, CERKL, CD300A, CYTH3,
UQCRC2, PSMA7, HJV, MOSPD2, MEF2B, PLVAP, FAM3B, ABCG4, PDCD1LG2, SLC17A9, NOSIP, JPH2, IL23R, EPHA8, TM4SF1, P2RY6, ZCCHC14, SPDYE16, NPIPB7, TADA3, CLC, CACNA1F, ZDHHC24, MYL10, MRPS17,
COL11A2, XIRP2, GABRR1, PRR19, AIFM3, SPATA31H1, TYMP, OXER1, GMNC, ZNF614, RBL1, PKN1, DNLZ, KCTD4, SPDYE21, ABL1, ADRB2, OMG, NMUR1, CCDC17, KCP, CHRD, C2orf80, MYH2, IFITM3,
PPBP, INSYN1, APOL6, DHRS7C, PLEKHH3, YIPF7, PCP4L1, RAMACL, BROX, LAT, KCNH3, MBOAT4, NPIPA8, VCX3A, SLC25A6, RPL29, NFAM1, CNGA4

Silenced gene: SRSF4
